Organism: Rattus norvegicus
Source: Enrichr library DrugMatrix
Set type: genes differentially expressed in rat or human cells and tissues after a compound
Resource: https://ntp.niehs.nih.gov/drugmatrix/

Up-regulated or higher (308):
Abcb6, Acaa1b, Acaa2, Acads, Acadvl, Acat1, Acly, Acsm2, Actl6a, Adi1, Adora3, Afg3l2, Ahcy, Akr1a1, Alad, Anapc11, Ankmy2, Ankrd13c, Ankrd37, Anpep, Apoo, Arl6ip5, Arpc1a, Arpin, Atp1b1,
Atp5f1c, Atp5f1d, Atp5mc1, Atp5po, Atp6v0b, Atp6v1c2, Atrnl1, B3galnt1, Babam2, Baz1b, Bckdhb, Bdh2, Bkgd, Bnip3l, Bola1, C13h1orf115, C1galt1c1, C5h1orf210, Calml4, Camk1, Ccl6, Cd74, Cdhr5, Cela1, Cert1,
Cggbp1, Chkb, Chmp5, Ciao2a, Cib1, Clk4, Cln6, Cmbl, Cog2, Cope, Cops4, Cops6, Cox14, Cox7b, Cpa3, Cpt1a, Cstb, Ctnnbl1, Ctsf, Ctsh, Ctsl, Cul3, Dao, Dcxr, Ddc,
Ddx1, Decr1, Defb1, Dnaja2, Dnajc15, Dnpep, Dohh, Dpp7, Dus1l, Dusp11, Dync1li2, Dynll2, Eef2, Eif2s1, Eif4a1, Eif5, Emc10, Ephx2, Erlin1, Esd, Exosc5, Ezr, Fahd2a, Fam76a, Fbxo9,
Fbxw5, Fgf9, Fibp, Fn3k, Fuca1, Fundc1, Fuom, Fxyd2, Gal, Gamt, Gdi2, Gle1, Glod5, Glul, Glyatl2, Gmppa, Gnmt, Grpel1, Haao, Hadh, Hao2, Hddc2, Hexa, Hikeshi, Hmga2,
Hmgn1, Hprt1, Hsd11b2, Hsd17b10, Hspa8, Hspe1, Htra1, Igfbp2, Inmt, Ivd, Kcna2, Kgd4, Khk, Kifc1, Klk1b3, Kmo, Lage3, Lamp1, Lamtor2, Laptm4b, Larp4b, Ldhal1, Lhpp, LOC103690178, Maged2,
Mccc1, Mgmt, Mif, Mmp9, Mob4, Mpc1, Mpnd, Mrpl16, Mrpl21, Mrpl28, Mrpl32, Mrpl41, Mrpl43, Mrpl9, Mrps11, Mrps14, Mrps23, Mrps25, Mrps33, Mrps35, Mrps9, Msrb1, Nat8f3, Naxe, Ndufa10l1,
Ndufa5, Ndufb8, Ndufs7, Nfe2l2, Nfib, Nit2, Nlgn2, Nme1, Nubp1, Nudt16l1, Ogfrl1, Oplah, Osgin1, Pacsin2, Pamr1, Park7, Pbld1, Pccb, Pdcd2, Pfdn1, Pgcka1, Phpt1, Pitpnb, Plpbp, Plpp2,
Pmpca, Pop5, Popdc2, Ppp1cb, Ppp2ca, Prkra, Prodh1, Prpsap2, Psma4, Psma5, Psmb3, Psmb7, Psmc2, Psmc4, Psmd13, Psme1, Psme2, Ptcd3, Rab29, Rab5if, Rbbp7, Rbis, Rbp1, Rdh16, Rdm1,
Ren, RGD1563521, RGD1564906, Rho, Rhoc, Rims2, Rnasek, Rnaset2, Rnf19a, Rpl12, Rps11, Rps15, Rps19, Rpsa, Rrp7a, RT1-DMb, Samm50, Scoc, Sctr, Sdf4, Selenof, Sertad1, Sft2d1, Skic8, Slc17a5,
Slc22a1, Slc25a25, Slc25a45, Slc3a1, Slc6a18, Slc7a12, Slco2b1, Smim7, Snx2, Sod1, Sod2, Spats2, St3gal5, St3gal6, Tacr1, Tagln2, Tarbp2, Tbca, Tbce, Tfam, Tff3, Thap3, Thnsl2, Thtpa, Timm10,
Timm13, Timm17b, Tmem147, Tmem14c, Tmem223, Tmem252, Tmem256, Tmlhe, Tnfsf12, Trappc1, Tst, Ttc1, Txndc15, Tyrobp, Uap1l1, Ubl3, Ubxn6, Ugdh, Uhrf2, Urod, Use1, Usp2, Usp40, Vegfa, Vps51,
Washc3, Wdr11, Wdr12, Wdr18, Xpo1, Yipf1, Zdhhc16, Zfand6

Down-regulated or lower (292):
Aadat, Abhd14b, Abhd17c, Acox1, Acta2, Acy1, Acyp1, Adh1c, Adss2, Agxt2, Ak3, Akr1b1, Amfr, Anxa5, Ap2m1, Apcs, Araf, Arl2bp, Atp5f1a, Atp5mc3, Atp5mf, Atp5pb, Atp6ap2, Atp6v0e2, Atp6v1a,
Atp6v1c1, Bach1, Bckdk, Bmal1, Bri3, Btbd1, Btbd2, C17h6orf62-ps1, C1qbp, Calb1, Calm2, Calm3, Canx, Ccdc47, Ccn2, Ccni, Cd63, Cdc42, Cdkn2c, Chpt1, Ciapin1, Cisd1, Clcnka, Clp1, Clpx,
Cltc, Cltrn, Coa5, Col4a1, Comt, Cops9, Cotl1, Cox5a, Cp, Cr1l, Crtap, Cryab, Cxxc5, Cycs, Cyp2e1, Dcn, Ddx6, Degs1, Dek, Dgkg, Diaph1, Dio1, Dpp4, Dpys, Dsp,
Dstn, Dusp3, Dusp7, Dynll1, Echdc1, Echs1, Eef1g, Egf, Egln1, Ehd1, Ei24, Eif4g2, Eln, Enpep, Epcam, Eps8, Etnk1, Faap24, Fam120a, Fbp1, Fh, Flna, Fmo3, G0s2, G6pc1,
Gabarap, Galm, Galnt11, Galnt2, Gatm, Gclm, Ggh, Gipc2, Gk, Gpx3, Grn, Gspt1, Gsta3, Gstp1, Gstt3, Gucy1b2, Guk1, Hbs1l, Hipk1, Hnrnpk, Hpn, Hsbp1, Hspa5, Ibsp, Id2,
Igfbp5, Igsf11, Ilk, Immt, Irf2bpl, Isyna1, Itm2c, Ivns1abp, Jtb, Kank1, Kdelr2, Kiaa1191, Klf9, Pnp, Kmt2b, Lamtor1, Lamtor3, Ldha, LOC685548, Lrp2, Maf, Map4k3, Mat2b, Mavs, Mdh1,
Mgp, Mgst1, Mrfap1, Mrpl17, Mrpl27, Mrps12, Mrps16, Msmo1, Mtarc2, Ndrg1, Ndufa3, Ndufaf8, Ndufb11, Ndufb5, Ndufb7, Ndufs2, Nedd4, Nedd8, Nek7, Nid2, Nisch, Nit1, Nme2, Nnt, Nob1,
Nop53, Npm1, Nptn, Nudt4, Odc1, Ostf1, Pabir1, Palm2akap2, Pdia3, Pdk2, Pecr, Perp, Pgam1, Pgk1, Pgrmc1, Picalm, Plau, Plekhb2, Pllp, Plod2, Pnrc1, Pole4, Ppfibp1, Ppp1cc, Ppp1r18,
Ppp1r1a, Ppp1r1b, Ppp2r1b, Prdx1, Prkar2a, Prph, Psat1, Psma6, Psmg1, Ptgds, Pts, Pttg1ip, Pxmp4, Rab11b, Rab17, Rack1, Rbpms2, RGD1561181, RGD1565157, Rheb, Rin2, Rmnd5a, Rnf10, Rnpep, Rpl23,
Rpl29, Rpl32, Rpl35a, Rpl6, Rps20, Rps3a, Rps6, Rps8, Rraga, S100a4, Sdcbp, Sdhd, Selenop, Serp1, Sert1, Sgta, Slc16a1, Slc22a12, Slc25a10, Slc25a3, Slc25a30, Slc29a3, Slc31a2, Slc38a2, Slc45a3,
Slc4a4, Slpi, Smad5, Smpd1, Snx3, Snx5, Sparc, Spp1, Spp2, Sptbn1, Srsf5, Stat3, Sult1c2a, Dst, Sumo3, Swi5, Sypl1, Tceal9, Tgm2, Thada, Tln1, Tmbim6, Tmed2, Tmed9, Tmem128,
Tpm4, Tprg1l, Tpt1, Tsc22d1, Tuba1b, Tubb4b, Txn1, Txnip, Umod, Uqcrh, Uso1, Vdac3, Wdfy1, Wdr13, Wsb2, Xpo7, Ybx1

Gene set: Cephalexin-2500 mg/kg in CMC-Rat-Kidney-1d
